pyrimethamine
Homo sapiens, DSigDB

Evidence: expression signature from Connectivity Map microarrays

Down in HL60 cells (11):
- DNAJC7 (DnaJ heat shock protein family (Hsp40) member C7)
- PLK1 (polo like kinase 1)
- UBE2S (ubiquitin conjugating enzyme E2 S)
- HNRNPF (heterogeneous nuclear ribonucleoprotein F)
- CENPA (centromere protein A)
- ANP32A (acidic nuclear phosphoprotein 32 family member A)
- CDC20 (cell division cycle 20)
- DLST (dihydrolipoamide S-succinyltransferase)
- FUS (FUS DNA/RNA binding protein)
- SLC16A3 (solute carrier family 16 member 3)
- SLC35F6 (solute carrier family 35 member F6)

Up in HL60 cells (4):
- CTSZ (cathepsin Z)
- ENPP2 (ectonucleotide pyrophosphatase/phosphodiesterase 2)
- FBXL5 (F-box and leucine rich repeat protein 5)
- RAD23B (RAD23 nucleotide excision repair protein B)

Up in MCF7 cells (1):
IFIT1

Down in PC3 cells (1):
TXNIP

Up in PC3 cells (22):
- ADK (adenosine kinase)
- CCNG2 (cyclin G2)
- CTH (cystathionine gamma-lyase)
- DDIT3 (DNA damage inducible transcript 3)
- DDIT4 (DNA damage inducible transcript 4)
- DNAJB9 (DnaJ heat shock protein family (Hsp40) member B9)
- HERPUD1 (homocysteine inducible ER protein with ubiquitin like domain 1)
- HSP90B1 (heat shock protein 90 beta family member 1)
- IL33R (interleukin 33 receptor)
- MIR612 (microRNA 612)
- NEAT1 (nuclear paraspeckle assembly transcript 1)
- NEDD9 (neural precursor cell expressed, developmentally down-regulated 9)
- PTGS2 (prostaglandin-endoperoxide synthase 2)
- RGS4 (regulator of G protein signaling 4)
- SDF2L1 (stromal cell derived factor 2 like 1)
- SERPINB2 (serpin family B member 2)
- SLC4A7 (solute carrier family 4 member 7)
- STC1 (stanniocalcin 1)
- TFPI (tissue factor pathway inhibitor)
- THOC6 (THO complex subunit 6)
- TMEM50B (transmembrane protein 50B)
- UTP18 (UTP18 small subunit processome component)
